Organism: Homo sapiens
Source: Enrichr library LINCS L1000 Chem Pert
Set type: genes differentially expressed after treatment with a drug or compound
Resource: https://clue.io/

Up-regulated or higher (68):
AAK1 ABCC8 ACOT9 ADGRL4 ALOX5AP AP3S2 APIP ARID5B ATXN2L BBS10 BMP15 BMP8A CASP6 CCKBR CD24 CD40 CDC14A CHD5 CLTB COL4A3 CPA2 CRYZ DCAF11 DDB2 DERA
DNAJC6 DNTTIP2 DR1 DUSP6 DYRK1B EI24 EIF4B FEZ2 FLJ20712 FOXF1 FZD9 HBS1L HCCS HIF3A HUS1 ID4 IDH2 ITGA2B ITGBL1 LMF2 LSM14A MBNL1 MIS18A NFIB NOX4
NPAS1 NPHP4 NPM1 NPRL3 NPTN PRPH PSMA7 PTGDR PTMA PTPRC RASA1 RSU1 SLC19A4P STX1A SYNRG TGM2 TM4SF1 VIPAS39

Down-regulated or lower (85):
- ABCA2 (ATP binding cassette subfamily A member 2)
- ADAM3A (ADAM metallopeptidase domain 3A (pseudogene))
- ADM (adrenomedullin)
- ADRB2 (adrenoceptor beta 2)
- AHR (aryl hydrocarbon receptor)
- AKR1B1 (aldo-keto reductase family 1 member B)
- ALDH3B1 (aldehyde dehydrogenase 3 family member B1)
- ANXA11 (annexin A11)
- ARHGAP22 (Rho GTPase activating protein 22)
- ARHGAP25 (Rho GTPase activating protein 25)
- ATP2A3 (ATPase sarcoplasmic/endoplasmic reticulum Ca2+ transporting 3)
- ATRX (ATRX chromatin remodeler)
- BSPRY (B-box and SPRY domain containing)
- BZW1 (basic leucine zipper and W2 domains 1)
- C2 (complement C2)
- C6orf62 (chromosome 6 open reading frame 62)
- CA4 (carbonic anhydrase 4)
- CACNB1 (calcium voltage-gated channel auxiliary subunit beta 1)
- CCL5 (C-C motif chemokine ligand 5)
- CDC25B (cell division cycle 25B)
- CDK2 (cyclin dependent kinase 2)
- CEACAM5 (CEA cell adhesion molecule 5)
- CENPC (centromere protein C)
- CHI3L1 (chitinase 3 like 1)
- CNOT4 (CCR4-NOT transcription complex subunit 4)
- COBLL1 (cordon-bleu WH2 repeat protein like 1)
- COL8A1 (collagen type VIII alpha 1 chain)
- CRB1 (crumbs cell polarity complex component 1)
- CREB1 (cAMP responsive element binding protein 1)
- CYP1A1 (cytochrome P450 family 1 subfamily A member 1)
- DDIT4 (DNA damage inducible transcript 4)
- DDX5 (DEAD-box helicase 5)
- DHRS2 (dehydrogenase/reductase 2)
- DNAJC9 (DnaJ heat shock protein family (Hsp40) member C9)
- DPY19L2P2 (DPY19L2 pseudogene 2)
- EHMT1 (euchromatic histone lysine methyltransferase 1)
- EIF4A1 (eukaryotic translation initiation factor 4A1)
- EIF5A2 (eukaryotic translation initiation factor 5A2)
- EML3 (EMAP like 3)
- ESYT1 (extended synaptotagmin 1)
- FAM149B1 (family with sequence similarity 149 member B1)
- FAM153A (family with sequence similarity 153 member A)
- FBXO9 (F-box protein 9)
- FKBP4 (FKBP prolyl isomerase 4)
- FUBP1 (far upstream element binding protein 1)
- GAA (alpha glucosidase)
- GABRR2 (gamma-aminobutyric acid type A receptor subunit rho2)
- GART (phosphoribosylglycinamide formyltransferase, phosphoribosylglycinamide synthetase, phosphoribosylaminoimidazole synthetase)
- GATA3 (GATA binding protein 3)
- GNG5 (G protein subunit gamma 5)
- GYG2 (glycogenin 2)
- HCG4 (HLA complex group 4)
- HDAC6 (histone deacetylase 6)
- HEBP1 (heme binding protein 1)
- HLA-DMA (major histocompatibility complex, class II, DM alpha)
- HLTF (helicase like transcription factor)
- HNRNPH2 (heterogeneous nuclear ribonucleoprotein H2)
- HRC (histidine rich calcium binding protein)
- ID2 (inhibitor of DNA binding 2)
- INTS9 (integrator complex subunit 9)
- KHDC4 (KH domain containing 4, pre-mRNA splicing factor)
- KNOP1 (lysine rich nucleolar protein 1)
- LAMA3 (laminin subunit alpha 3)
- LPGAT1 (lysophosphatidylglycerol acyltransferase 1)
- MAP4K4 (mitogen-activated protein kinase kinase kinase kinase 4)
- MRPL19 (mitochondrial ribosomal protein L19)
- MTERF3 (mitochondrial transcription termination factor 3)
- NPBWR2 (neuropeptides B and W receptor 2)
- PFKL (phosphofructokinase, liver type)
- PGRMC1 (progesterone receptor membrane component 1)
- PNLIPRP2 (pancreatic lipase related protein 2 (gene/pseudogene))
- RARB (retinoic acid receptor beta)
- RFX5 (regulatory factor X5)
- RNMT (RNA guanine-7 methyltransferase)
- RUVBL1 (RuvB like AAA ATPase 1)
- SH3BP5 (SH3 domain binding protein 5)
- SMNDC1 (survival motor neuron domain containing 1)
- TMEM242 (transmembrane protein 242)
- TMEM258 (transmembrane protein 258)
- TOMM70 (translocase of outer mitochondrial membrane 70)
- TSPAN4 (tetraspanin 4)
- TXNL4B (thioredoxin like 4B)
- UTP25 (UTP25 small subunit processome component)
- ZSCAN5A (zinc finger and SCAN domain containing 5A)
- ZSWIM1 (zinc finger SWIM-type containing 1)

Gene set: CPC006 RMGI 6H-ku 0060648 trihydrochloride-10.0
